# AC-21-PO16_10uM

Organism: Homo sapiens
Source: Harmonizome dataset NIBR DRUG-seq U2OS MoA Box Gene Expression Profiles
Set type: drug perturbation
Association: gene-drug perturbation associations by differential expression of gene following drug perturbation
Measurement: gene expression by RNA-seq

Dose=10uM, (6-Oxo-[1]benzofuro[3,2-c]chromen-9-yl) sulfamate (Novartis, 44385311)

Increased expression (48):
- ATOX1 (antioxidant 1 copper chaperone)
- RPS14 (ribosomal protein S14)
- RPL18 (ribosomal protein L18)
- MYL6 (myosin light chain 6)
- GSTP1 (glutathione S-transferase pi 1)
- LGALS1 (galectin 1)
- RPL18A (ribosomal protein L18a)
- RPS5 (ribosomal protein S5)
- UQCR11 (ubiquinol-cytochrome c reductase, complex III subunit XI)
- FAU (FAU ubiquitin like and ribosomal protein S30 fusion)
- S100A6 (S100 calcium binding protein A6)
- COX8A (cytochrome c oxidase subunit 8A)
- S100A9 (S100 calcium binding protein A9)
- NAA38 (N-alpha-acetyltransferase 38, NatC auxiliary subunit)
- NDUFA11 (NADH:ubiquinone oxidoreductase subunit A11)
- COX6B1 (cytochrome c oxidase subunit 6B1)
- RPS15 (ribosomal protein S15)
- RPS11 (ribosomal protein S11)
- RPLP1 (ribosomal protein lateral stalk subunit P1)
- RPS9 (ribosomal protein S9)
- ERI3 (ERI1 exoribonuclease family member 3)
- UBC (ubiquitin C)
- RPL36 (ribosomal protein L36)
- RPS19 (ribosomal protein S19)
- COX5B (cytochrome c oxidase subunit 5B)
- SSR4 (signal sequence receptor subunit 4)
- C19orf33 (chromosome 19 open reading frame 33)
- LAMTOR4 (late endosomal/lysosomal adaptor, MAPK and MTOR activator 4)
- UBB (ubiquitin B)
- RPS29 (ribosomal protein S29)
- PHPT1 (phosphohistidine phosphatase 1)
- DTYMK (deoxythymidylate kinase)
- MZT2B (mitotic spindle organizing protein 2B)
- C12orf57 (chromosome 12 open reading frame 57)
- EGR2 (early growth response 2)
- BLVRB (biliverdin reductase B)
- POLR2L (RNA polymerase II, I and III subunit L)
- MAGED1 (MAGE family member D1)
- RPL38 (ribosomal protein L38)
- SNRPD2 (small nuclear ribonucleoprotein D2 polypeptide)
- NDUFA13 (NADH:ubiquinone oxidoreductase subunit A13)
- RPS27 (ribosomal protein S27)
- EIF4EBP1 (eukaryotic translation initiation factor 4E binding protein 1)
- ATP5F1E (ATP synthase F1 subunit epsilon)
- ATP6V0B (ATPase H+ transporting V0 subunit b)
- CCT7 (chaperonin containing TCP1 subunit 7)
- SCAMP3 (secretory carrier membrane protein 3)
- ZNF593 (zinc finger protein 593)

Decreased expression (9):
RAB11FIP3, ARF6, MCM3, TMEM43, PPARA, MBTPS1, COL1A1, CCNI, MAST3

Link: https://pubchem.ncbi.nlm.nih.gov/compound/44385311
